Set: NAS-181
Species: Homo sapiens
Database: Enrichr library LINCS L1000 Chem Pert Consensus Sigs
Set type: genes differentially expressed after treatment with a drug or compound
Resource: https://maayanlab.cloud/sigcom-lincs/#/Download

Up-regulated or higher (245):
A2M, ACAT2, ACYP2, ADAM28, ADGRF5, ADGRG6, ADORA2B, AIF1, APC, AQP3, ARG2, ARHGEF3, ARID4B, ARMCX3, ASAP2, ATF3, ATG4A, ATP1A2, AZI2, BARD1, BCAT1, BMP4, C1QA, C1QB, C7,
CADM1, CCNA2, CCNB1, CD163, CD93, CDC42EP3, CDK1, CDKN3, CELF2, CEMIP, CEP170, CFI, CGRRF1, CLDN10, CLU, CNIH1, COLEC11, CRIP2, CSRP1, CST5, CSTF2T, CTH, CTNNA2, CTNND1, CTSC,
CTSH, CXCL14, CYP2A6, DAAM1, DAAM2, DACH1, DCLK1, DCTN4, DCUN1D4, DEFA5, DEFA6, DEPP1, DNAJA1, DNAJB6, DOCK4, EDNRB, EFEMP1, EHD3, EIF5, EMP2, ENO2, EXOSC4, F12, F8, FAM13A,
FAM13B, FANCL, FAR2, FAT4, FCGBP, FGFR2, FMR1, FRMD4B, FRZB, FZD6, G3BP2, GAD1, GNAQ, GRWD1, GSTT2, GUCY1A1, HAMP, HEY1, HIKESHI, HMGN5, HNMT, HOPX, HSPA2, HSPA6, HSPA8,
HSPB8, HSPH1, IFI27, IFI44, IFI44L, IGFBP5, IL13RA2, IL1R1, IL33, ISG15, ITFG1, ITPRID2, KCTD12, KDM5D, KHDRBS3, KIAA0753, KPNA2, L1CAM, LAP3, LAPTM4B, LRRC8B, LY96, MACF1, MAFB, MANEA,
MAST4, MAT2A, MCTS1, MECOM, MEIS1, MERTK, MGST2, MIS12, MKNK1, MMRN1, MOCS2, MORF4L2, MPZL2, MRPL15, MS4A6A, MYRIP, NMU, NPTX2, NSDHL, NUP54, NXT2, PANK3, PAQR3, PBX3, PDE10A,
PDZRN3, PELI1, PELO, PHKA1, PIR, PLAT, PLCB1, PLEKHA5, PLK2, PLN, PLS3, PPIC, PPP2R5E, PRDX4, PRKCQ, PSMA3, PSMA5, PSMA6, PSMD10, PURA, QKI, RBM34, RBX1, RCN1, REG1B,
RELN, REV3L, RGS3, RGS5, RNASE1, RPA3, RPL10, RPS4Y1, RRM2, RRS1, RUFY3, S100A2, S100A7, SACS, SAMD4A, SAMSN1, SAR1B, SCARB2, SCD, SLC12A2, SLC27A3, SLC30A5, SLC39A8, SLC43A3, SLC4A7,
SLCO3A1, SMAD1, SMAD3, SPC25, SPINK1, SPINK2, SQSTM1, SSR4, ST3GAL6, STAB1, STX8, STXBP6, SYBU, TDO2, TEK, TENM1, THAP10, THBS1, TIMM9, TLE1, TLR4, TLR5, TM4SF1, TMEM165, TNFRSF21,
TOGARAM1, TOX, TPST2, TRIM2, TSPAN7, TTC28, TUBB2B, TXN, TXNDC9, UBQLN2, USP18, USP9Y, VANGL1, VPS13A, ZBTB20, ZFAND5, ZFPM2, ZNF232, ZNF302, ZW10

Down-regulated or lower (246):
ADCY9, ADIRF, AFP, AGR2, AGT, ANXA2, ANXA3, ANXA4, APBB2, AREG, ARG1, ARL2BP, ARMCX2, ARPC1B, ATP6V1D, AZGP1, BAX, BCL3, BPI, BTG2, CA12, CA2, CAPN2, CCDC81, CCS,
CD151, CD177, CD19, CD37, CD52, CD79B, CD81, CDC20, CDC37, CDC42, CDH17, CDKN1A, CEACAM6, CEACAM7, CEACAM8, CES1, CHMP4A, CHP1, CHPT1, CIRBP, CITED2, CLASRP, CLCA2, CLCA4, CLDN3,
CNOT3, COL5A2, COL6A2, COPZ1, CPNE1, CRISP3, CRYAB, CRYBG1, CSGALNACT1, CXCL1, CXCL3, CXCL8, CYP4F3, DEFA4, DLK1, DLST, DNM1, DSC2, DSC3, DSG3, DSP, EFEMP2, EFNB2, EGR1, EIF5A,
ELANE, ELP1, EPS8L2, ERBB2, ERP29, EZR, F5, FGB, FGFR3, FGFR4, FGG, FHL1, FMO2, FN1, FOXO1, FTH1, G0S2, GAS1, GATA3, GDPD5, GLTP, GNB2, GOLM1, GPR18, GREM1,
GSTP1, HLA-B, HLA-DRB1, ID4, IFRD2, IFT122, IGSF3, IL17RB, IMPA2, IMPDH2, INAVA, ISLR, ITGB7, JMJD6, JUNB, JUP, KDELR1, KLF4, KLF5, KLK11, KRT14, KRT15, KRT17, KRT81, LDHB,
LGALS3, LIG1, LITAF, LTF, LY75, MAP7, MBOAT7, MED24, MICAL1, MLPH, MMP12, MS4A12, MS4A3, MSMB, MTMR11, MXRA7, MYB, NEBL, NFATC3, NHERF1, NINJ1, NLRP2, NME4, NSUN5, NT5DC2,
NT5E, OPTN, OSR2, P2RX4, PAK1, PAPSS2, PCDH9, PDCD4, PDZK1, PFKM, PGLS, PIP, PKP3, PLA2G7, PLAUR, PNMA8A, POLR2J, POSTN, POU2AF1, POU4F1, PPP2R1A, PRKCD, PROM1, PRTN3, PTBP1,
PXMP2, PYCARD, RAC2, RAD9A, RASGRP1, RCBTB1, RELB, RFNG, RHOD, RIOK3, RNH1, RPS6KB2, RRP8, S100A12, S100A14, S100P, SCGB1D2, SCGB2A2, SCPEP1, SERPINA3, SERPINB5, SERPINB7, SFRP1, SH3BP4, SIK1,
SLC26A3, SLC35D1, SLC39A6, SLC67A1, SLC75A1, SMAD7, SOX9, SRSF5, STEAP1, STK24, STX1A, SUZ12, TAF10, TARP, TBC1D9B, TCL1A, TCL1B, TES, TF, TFF1, TGFB1, TMPRSS3, TNFAIP3, TNFAIP6, TPM2,
TPM4, TPSB2, TRIM28, TRIM29, TRIP6, TRPM4, TSPAN1, TTC3, TTC39A, TUBB6, TUFT1, UGDH, VEGFC, VGLL4, VSNL1, WDTC1, WWTR1, XYLT1, ZKSCAN1, ZNF423, ZNF91
